Organism: Homo sapiens
Source: Enrichr library Gene Perturbations from GEO
Set type: genes differentially expressed after knockdown, knockout, mutation or overexpression of the named gene
Resource: http://www.ncbi.nlm.nih.gov/geo/

Up-regulated or higher (228):
AASS, ACP5, ACTN3, ADGRG2, AFP, ALDH1A1, ALDH1A3, ALDOC, ALPG, ALPP, ANG, ANKHD1, ANPEP, APOA2, APOB, APOBEC3B, ARHGAP15, ASS1, B3GNT2, BDH1, BNIP3, BST2, CACNA2D2, CALB1, CAMKV,
CBLC, CCNA1, CCNB1IP1, CD200, CDHR1, CEBPZ, CERS4, CHEK2, CHODL, CHST4, CHST7, CKMT1A, COCH, COQ8A, CPT1A, CRABP1, CRIPTO3, CTH, CTNNA2, CTSK, CXCR4, CYP1B1, CYP26A1, DAZL, DEPTOR,
DIAPH3, DKK1, DLK1, DNA2, DNMT3B, DPEP3, DPPA4, DTL, DUOX2, DUSP4, ECHDC3, ENO2, ETV4, EXOSC5, F2RL1, FA2H, FGB, FGF2, FGF4, FGG, FOXG1, FOXH1, FRAT2, FXYD7, FZD5,
FZD7, GABRB3, GCNT1, GDAP1L1, GDF3, GFPT2, GLS2, GNA14, GPC3, GPR176, GSAP, GSR, GSTT2, HEY2, HHEX, HJURP, HMGCR, HMGCS2, HOMER2, HTR2C, IDO1, IFITM1, IL24, INSM1, IRS2,
IRX5, ITGB7, JARID2, KCNK5, KCNS3, KHDC1L, KIAA1661, KIF15, KLF4, KLKB1, L1TD1, LEFTY1, LOC100505584, LOC441204, LRIG1, LRIG2, LRP8, MADCAM1, MAGEA6, MATK, MGP, MID1IP1, MMP1, MT1E, MT1F,
MT1G, MT1H, MT1HL1, MT1M, MT1X, MT2A, NANOG, NFIB, NGFR, NKAIN1, NLGN4X, NMI, NMRK2, NMU, NPTX2, NPY1R, NUDT15, ORC2, PADI3, PAIP2B, PCDH1, PCOLCE2, PDP1, PELI2, PGBD5,
PHC1, PIMREG, PIPOX, PITPNC1, PLAAT3, PLEKHB1, PLP1, PMAIP1, PNP, PODXL, POLR3G, POU5F1, POU5F1B, POU5F1P3, POU5F1P4, PPAT, PPP1R16B, PPP1R1A, PRDM14, PRIM1, PRKAR2B, PRKCQ, PROCR, PRPH, PTPN4,
PTPRZ1, PUS7L, PYCARD, RABGAP1L, RAP1GAP2, RGS2, RIPPLY3, RLBP1, RNASET2, RNF125, RPP25, SALL1, SALL2, SAMHD1, SAT1, SEPHS1, SH2B3, SIRT1, SLC19A3, SLC1A2, SLCO4A1, SORL1, SOX2, SYNGR3, TAC1,
TCEA1, TERT, TESC, THBS2, THBS4, TKT, TMEM151B, TMEM158, TNFRSF8, TNNI3, TNNT1, TRPC6, TTYH1, TXLNG, TXNIP, UGT8, USO1, UTF1, VASH2, VENTX, VRTN, VSNL1, WDHD1, WDR12, ZIC3,
ZNF165, ZNF667, ZNF695

Down-regulated or lower (372):
ABCA5 ABCB1 ACKR3 ACTC1 ADAM9 ADGRA2 AHNAK2 ANKRD1 ANKRD36B ANKRD6 ANKS1A ANTXR1 ANXA4 AQP1 ARHGAP29 ARHGDIA ARHGDIB ARID5B ARMC9 ASB8 ATP10D ATP2B1 ATXN1 BACE1 BAMBI
BBOF1 BNC1 C3orf52 C5 CA3 CA8 CALD1 CAPN6 CAVIN1 CAVIN3 CCDC102B CCDC81 CCDC92 CD248 CD36 CD74 CD99 CDH10 CDH11 CDH6 CDKN2B CFAP44 CGA CHN2 CHST15
CLIC3 CLSTN2 CNDP2 CNTN6 COL11A1 COL15A1 COL16A1 COL17A1 COL18A1 COL1A1 COL1A2 COL3A1 COL4A1 COL4A2 COL5A1 COL5A2 COL6A3 COL8A1 CPE CPQ CPVL CRH CRIM1 CRIP2 CSF1R
CST6 CUEDC1 CXCL1 CXCL6 DAAM2 DAB2 DACT1 DCAF6 DENND2A DENND5B DIO2 DIRAS2 DKK2 DNAH7 DNAI7 DNAJC15 DOP1B DPY19L2P2 DPYS DRC11 DRC9 EGFL6 EGR2 EMP2 ENPEP
ENTPD1 EPAS1 EPB41L3 EXT1 EYA1 FAM114A1 FAT4 FBLN5 FBN1 FHL1 FHL2 FHOD3 FILIP1L FLNC FLRT2 FLRT3 FOXF2 FSTL3 GABPB1-IT1 GABRP GALNT10 GASK1B GATA6 GBP2 GDF10
GLB1 GLIPR1 GNG11 GPC5 GPNMB GPR87 GPRC5A GSTA1 GSTM3 GUCY1A1 GUCY1A2 H1-2 H2AJ H2BC4 HAND1 HAS1 HBA1 HBEGF HBG2 HEG1 HEY1 HLA-DRB5 HOPX HOXA1 HSD17B2
HSD3B1 HSPB1 HSPB8 HTR1E HTRA1 IFI6 IGF2 IGFBP3 IGFBP7 IL13RA1 IL1R1 IL32 INPP4B ISL1 ITGA1 ITGAV ITGB6 ITIH5 ITPRID2 JCAD JUNB KCNJ2 KCNJ6 KCNMA1 KCTD12
KIFAP3 KMT5B KRT17 KRT7 LAMB2 LGSN LHFPL6 LIMCH1 LIMS2 LINC00312 LINC00472 LMCD1 LOC100288939 LOX LOXL1 LPAR4 LRP10 LRP1B LRRC32 LRRN3 LUM MAF MAGI2 MAL MAMLD1
MAN1A1 MANBA MANEA MAP3K7CL MATN2 MBNL3 MCTP1 ME3 MEGF6 MEIS1 MFAP5 MFSD1 MIR22HG MME MMP2 MMP23B MMP9 MPC1 MPZL1 MS4A6A MSX1 MTUS2 MXRA5 MXRA8 MYL7
MYL9 MYLK MYOF NABP1 NCALD NDNF NME5 NMRK1 NNMT NOX4 NPPB NRP1 NSG1 NTRK2 NYNRIN OGFRL1 OLFML2B OPN3 OPTN P2RY6 PAK6 PALLD PALMD PARVA PCDH17
PCDHGA10 PCSK5 PDGFRB PDLIM3 PDZRN3 PGCKA1 PIEZO2 PIK3R1 PITPNM1 PLA2G15 PLAC8 PLAT PLGLA PLK2 PLXNA3 PMP22 PP14571 PPARG PRR5L PRSS12 PRSS23 PSG5 PSTPIP2 PTGS2 PTN
PTPRE RAB31 RASSF9 RCAN1 RCAN2 RELN RFTN1 RGS16 RGS4 RGS5 RGS9 RHOBTB1 RHOBTB3 RHOC RIBC2 RIMBP2 RIN2 RIOX2 RND3 RUBCNL S100A6 S100P SBSPON SEMA3C SEMA5A
SEPTIN8 SFXN3 SHC3 SLC13A4 SLC16A4 SLC1A4 SLC27A6 SLC2A1 SLC38A6 SLC6A15 SLC6A20 SLC6A6 SLCO2A1 SLN SMARCA2 SNAI2 SORBS2 SPAG1 SPATS2L SPEF1 SPON2 SPSB1 SSH1 ST3GAL1 ST3GAL5
STARD13 STMN2 STS STYK1 SULF1 SYNE1 SYNE3 SYNPO TAGLN TAGLN2 TANC2 TBX3 TCHH TCIM TENM3 TENM4 TFAP2B TFPI2 TGFB1I1 TGFB2 TGFBI TGM2 THBD THSD7A TIMP3
TINAGL1 TLN1 TNC TNFAIP3 TNFSF15 TNFSF4 TNNT2 TPPP3 TRIL TRIM9 TRPS1 TSGA10 UBD UGCG VTCN1 WHAMMP3 WNT2B WNT5A ZBED2 ZBTB1 ZCCHC24 ZEB2

Set: MIR122 OE human GSE13460 sample 600
Study: GSE13460
